Aspirin_NCI-H460
Homo sapiens, Harmonizome dataset Tahoe Therapeutics Tahoe 100M Perturbation Atlas

Aspirin perturbation in NCI-H460 cell line (Tahoe Therapeutics)

Set type: drug perturbation
Association: gene-drug perturbation associations by differential expression of gene following drug perturbation
Measurement: gene expression by RNA-seq

Increased expression (100):
IGFBP3, FN1, ADAMTS6, MCL1, GDA, COL4A6, PDE3A, DST, HERC4, EPB41L3, DNER, LIMCH1, EFNA5, NPAS2, AGAP1, SAMD4A, SMOC1, SEMA3A, DOCK5, MAML3, RASSF8, PITPNC1, PTEN, STC1, TBC1D8,
PCBP3, FNDC3A, CSGALNACT1, DCBLD2, FNDC3B, TNFAIP3, SRGAP1, NHS, CHL1, PHLDA1, RBMS3, COL4A5, DPYD, AUTS2, PDE10A, COPA, ADGRD1, RTN1, PDLIM5, PTPN12, DOCK4, ITPRID2, IGF2BP3, PBX1, MSN,
MON2, TFPI, FNIP1, PDE7B, PSD3, PPFIBP1, SDK1, AKAP13, ZCCHC7, P4HB, CD55, CUX1, DDX60, N4BP2L2, EGR1, THSD4, SETX, MYPN, TMX4, LAMA5, NBEAL1, MAML2, MFF, HDAC4, IL6,
DHRSX, MYOF, MAP3K20, WARS1, SDCCAG8, SNCA, PRG2, ABL1, CTNND2, ANKRD36, RERE, GLIS3, ESYT2, FAM219A, SLC38A2, AVL9, PRKAR1A, CUL4A, UTY, ZEB2, LAMB1, GIGYF2, ARHGEF28, SEMA3D, ATM

Decreased expression (100):
HSPA5, GAPDH, HSP90AA1, TMSB10, PTMA, NAMPT, RPLP1, TPT1, FTL, HSPD1, RPS6, NAP1L1, TXNRD1, RPS24, ASPH, HSP90AB1, RPS8, RPL26, HSP90B1, RPL23, RPL12, CXCL8, RPL35A, HNRNPA2B1, RPS12,
RPS19, EIF1, RPL37A, PDE4D, RPL19, RPLP0, RPL31, RPS27A, RPL11, VIM, CYP1B1, RPS4X, RPL34, BZW1, B2M, TM4SF1, TFPI2, RPS3, NPM1, RPL9, GNAS, ENO1, RPS27, SPAG9, RPLP2,
RPS21, NUCKS1, TAF1D, RACK1, RPL38, RPL37, TNPO1, ACTG1, RPL35, RPL13A, RPL36, RPS23, RPL7A, NALF1, RPL36A, RPS16, EIF4A1, MDM2, LDHA, S100A10, CDH11, RPL5, PRRC2C, EZR, LOC112694756,
RPS14, PRDX1, HNRNPU, DDX5, ANXA2, RTN4, RPS29, EIF3A, YWHAE, RPS2, PGK1, SRGN, RPS17, RPL32, MATR3, SQSTM1, POLR2A, BASP1, DHX9, YBX1, RPL4, RBM39, SLC7A11, SMYD3, SERBP1
